Gene list: BB-10-PR06_0.01uM
Species: Homo sapiens
Database: Harmonizome dataset NIBR DRUG-seq U2OS MoA Box Gene Expression Profiles
Description: Dose=0.01uM, (4r)-4-Methyl-6-[1-Methyl-3-(1-Methyl-1h-Pyrazol-4-Yl)-1h-Indazol-5-Yl]-1,3,4,5-Tetrahydro-2h-1,5-Benzodiazepin-2-One, dual CBP/EP300 inhibitor targeting CREBBP, EP300 (Novartis, 121271792)
Link: https://pubchem.ncbi.nlm.nih.gov/compound/121271792
Set type: drug perturbation
Association: gene-drug perturbation associations by differential expression of gene following drug perturbation
Measurement: gene expression by RNA-seq

Increased expression (5):
TIMM8B, EIF3H, UBC, RPL28, POLR2L

Decreased expression (35):
NDUFAB1, BACE2, HERC2, RCCD1, CFAP20, SH3BP1, RPL39L, MRPS33, AIMP1, CCDC124, ATXN2L, CAPZA1, ACTG1, ASPHD2, GANAB, SEC22C, ATP1B1, SYNCRIP, GRK2, PPP2R2A, RPL14, THRB, SPNS1, CAPN2, PPP2CA,
UACA, METTL9, PCNX2, FRMD5, SEC13, PABPC4, FBLIM1, ATP6V1G1, EIF4A3, COPS9
